Gene list: Cepharanthine_CHP-212
Species: Homo sapiens
Database: Harmonizome dataset Tahoe Therapeutics Tahoe 100M Perturbation Atlas
Description: Cepharanthine perturbation in CHP-212 cell line (Tahoe Therapeutics)
Set type: drug perturbation
Association: gene-drug perturbation associations by differential expression of gene following drug perturbation
Measurement: gene expression by RNA-seq

Increased expression (100):
- LPIN1 (lipin 1)
- ACTG1 (actin gamma 1)
- AKAP12 (A-kinase anchoring protein 12)
- GAPDH (glyceraldehyde-3-phosphate dehydrogenase)
- RNF213 (ring finger protein 213)
- EEF2 (eukaryotic translation elongation factor 2)
- TRIO (trio Rho guanine nucleotide exchange factor)
- FMN1 (formin 1)
- IGF2 (insulin like growth factor 2)
- PLAT (plasminogen activator, tissue type)
- TPST1 (tyrosylprotein sulfotransferase 1)
- TLE4 (TLE family member 4, transcriptional corepressor)
- TBX2 (T-box transcription factor 2)
- MAP3K1 (mitogen-activated protein kinase kinase kinase 1)
- RPL7A (ribosomal protein L7a)
- THBS1 (thrombospondin 1)
- MYCN (MYCN proto-oncogene, bHLH transcription factor)
- SPTBN1 (spectrin beta, non-erythrocytic 1)
- AOPEP (aminopeptidase O (putative))
- LGR5 (leucine rich repeat containing G protein-coupled receptor 5)
- RPL23 (ribosomal protein L23)
- EXT1 (exostosin glycosyltransferase 1)
- MYH9 (myosin heavy chain 9)
- CRH (corticotropin releasing hormone)
- AMOTL1 (angiomotin like 1)
- CEMIP (cell migration inducing hyaluronidase 1)
- ANTXR1 (ANTXR cell adhesion molecule 1)
- RIGI (RNA sensor RIG-I)
- CTSB (cathepsin B)
- B2M (beta-2-microglobulin)
- SLC6A6 (solute carrier family 6 member 6)
- NFE2L1 (NFE2 like bZIP transcription factor 1)
- TCF7L2 (transcription factor 7 like 2)
- MEIS2 (Meis homeobox 2)
- PRRC2B (proline rich coiled-coil 2B)
- NALF1 (NALCN channel auxiliary factor 1)
- HIVEP2 (HIVEP zinc finger 2)
- GLCCI1 (glucocorticoid induced 1)
- PTPRE (protein tyrosine phosphatase receptor type E)
- SRRM2 (serine/arginine repetitive matrix 2)
- PLPP1 (phospholipid phosphatase 1)
- KLHL13 (kelch like family member 13)
- SIK2 (salt inducible kinase 2)
- HNRNPU (heterogeneous nuclear ribonucleoprotein U)
- SEPTIN9 (septin 9)
- COL4A2 (collagen type IV alpha 2 chain)
- RPL19 (ribosomal protein L19)
- SMAD3 (SMAD family member 3)
- TPR (translocated promoter region, nuclear basket protein)
- EIF1 (eukaryotic translation initiation factor 1)
- PLEKHA4 (pleckstrin homology domain containing A4)
- RUNX1T1 (RUNX1 partner transcriptional co-repressor 1)
- RPL35A (ribosomal protein L35a)
- DNMBP (dynamin binding protein)
- PRRC2C (proline rich coiled-coil 2C)
- PDE10A (phosphodiesterase 10A)
- THSD4 (thrombospondin type 1 domain containing 4)
- ARID5B (AT-rich interaction domain 5B)
- BPTF (bromodomain PHD finger transcription factor)
- AUTS2 (activator of transcription and developmental regulator AUTS2)
- PDE3A (phosphodiesterase 3A)
- IFI16 (interferon gamma inducible protein 16)
- PTEN (phosphatase and tensin homolog)
- HMGCS1 (3-hydroxy-3-methylglutaryl-CoA synthase 1)
- PRKCA (protein kinase C alpha)
- USP36 (ubiquitin specific peptidase 36)
- HSPA8 (heat shock protein family A (Hsp70) member 8)
- RPS6 (ribosomal protein S6)
- STAT3 (signal transducer and activator of transcription 3)
- APP (amyloid beta precursor protein)
- PRKAR1A (protein kinase cAMP-dependent type I regulatory subunit alpha)
- RPL12 (ribosomal protein L12)
- VEGFA (vascular endothelial growth factor A)
- NES (nestin)
- TGFB1 (transforming growth factor beta 1)
- PTMA (prothymosin alpha)
- GATA3 (GATA binding protein 3)
- NPAS2 (neuronal PAS domain protein 2)
- CAMK1D (calcium/calmodulin dependent protein kinase ID)
- FTH1 (ferritin heavy chain 1)
- RPL3 (ribosomal protein L3)
- PLEKHA5 (pleckstrin homology domain containing A5)
- CALR (calreticulin)
- SLC16A3 (solute carrier family 16 member 3)
- HNRNPA2B1 (heterogeneous nuclear ribonucleoprotein A2/B1)
- HSP90AB1 (heat shock protein 90 alpha family class B member 1)
- RPL4 (ribosomal protein L4)
- EEF1G (eukaryotic translation elongation factor 1 gamma)
- TIMP3 (TIMP metallopeptidase inhibitor 3)
- BCAS3 (BCAS3 microtubule associated cell migration factor)
- RGS4 (regulator of G protein signaling 4)
- SETBP1 (SET binding protein 1)
- TRIB2 (tribbles pseudokinase 2)
- ARHGAP9 (Rho GTPase activating protein 9)
- NR4A1 (nuclear receptor subfamily 4 group A member 1)
- RPS3 (ribosomal protein S3)
- HSP90AA1 (heat shock protein 90 alpha family class A member 1)
- NR4A3 (nuclear receptor subfamily 4 group A member 3)
- RPL38 (ribosomal protein L38)
- SFTPA2 (surfactant protein A2)

Decreased expression (100):
DDX1 NRG1 HSPA5 RBMS3 SEC31A MAML2 HELZ SOS1 PHLDA1 HSP90B1 GOLGA4 ERRFI1 MDM2 DTNA REV3L B3GALT1 NUFIP2 GDF15 TAF1D P4HB MDGA2 PIBF1 IL1RAPL1 BNIP3L PPM1D
SEC24D ZNF804A CPED1 ADGRG6 BRWD1 SEL1L KMT2C LCORL BMPR1A RNF150 HMGA2 ANK2 AKT3 COPS2 TM9SF3 SRP54 SLC8A1 ARF1 MORF4L2 KCNIP4 LMAN1 PTPN13 XPO1 ERO1A IARS1
TRA2A CSMD3 SCN9A LINGO2 TOB1 ASCC3 KCNMA1 RNF145 BCAT1 PRTG ZMAT3 RPS6KC1 MARK3 CD36 KIAA1217 UBE2E2 GPR75-ASB3 SEC63 CDK8 COL4A6 MARCHF6 PCDH9 PJA2 WDR49 TOR1AIP2
SMAD5 CDC27 KMT2E TMEM123 LRPPRC WDR45B TFRC PCNP SEC24A USP34 OGA PTAR1 TTC3 CSNK1G1 HIBADH FNDC3B RTN3 SCFD1 DPY19L3 LUC7L3 HSPH1 GOLPH3L ATF7IP2 IKBIP VDAC1
